CPC002 HCC515 24H-ite-10.0
Homo sapiens, Enrichr library LINCS L1000 Chem Pert

Set type: genes differentially expressed after treatment with a drug or compound
Resource: https://clue.io/

Up-regulated or higher (43):
- ZSCAN5A (zinc finger and SCAN domain containing 5A)
- ABCA6 (ATP binding cassette subfamily A member 6)
- CYP51A1 (cytochrome P450 family 51 subfamily A member 1)
- HTR3A (5-hydroxytryptamine receptor 3A)
- ASS1 (argininosuccinate synthase 1)
- TGM2 (transglutaminase 2)
- ABCA5 (ATP binding cassette subfamily A member 5)
- AMDHD2 (amidohydrolase domain containing 2)
- CRTC1 (CREB regulated transcription coactivator 1)
- BMP3 (bone morphogenetic protein 3)
- WWC2 (WW and C2 domain containing 2)
- ACO2 (aconitase 2)
- BIN3-IT1 (BIN3 intronic transcript 1)
- FAM184A (family with sequence similarity 184 member A)
- SPP1 (secreted phosphoprotein 1)
- CFH (complement factor H)
- KCTD5 (potassium channel tetramerization domain containing 5)
- ATP2B2 (ATPase plasma membrane Ca2+ transporting 2)
- DOCK6 (dedicator of cytokinesis 6)
- LMF2 (lipase maturation factor 2)
- PDIA5 (protein disulfide isomerase family A member 5)
- FBXO11 (F-box protein 11)
- HEMK1 (HemK methyltransferase 1, mitochondrial release factors N(5)-glutamine)
- HLA-DOA (major histocompatibility complex, class II, DO alpha)
- FERMT2 (FERM domain containing kindlin 2)
- TOX (thymocyte selection associated high mobility group box)
- ANK1 (ankyrin 1)
- ZSWIM1 (zinc finger SWIM-type containing 1)
- CSN2 (casein beta)
- ACAN (aggrecan)
- LRFN4 (leucine rich repeat and fibronectin type III domain containing 4)
- ALDH3A2 (aldehyde dehydrogenase 3 family member A2)
- CD8B (CD8 subunit beta)
- DNAJA2 (DnaJ heat shock protein family (Hsp40) member A2)
- BCLAF1 (BCL2 associated transcription factor 1)
- EDA (ectodysplasin A)
- INPP4B (inositol polyphosphate-4-phosphatase type II B)
- RAB11B (RAB11B, member RAS oncogene family)
- ADD3 (adducin 3)
- CETN2 (centrin 2)
- AAMDC (adipogenesis associated Mth938 domain containing)
- NRF1 (nuclear respiratory factor 1)
- COL19A1 (collagen type XIX alpha 1 chain)

Down-regulated or lower (47):
- ACSM1 (acyl-CoA synthetase medium chain family member 1)
- ADAMTS7 (ADAM metallopeptidase with thrombospondin type 1 motif 7)
- ANGPT2 (angiopoietin 2)
- AP1M2 (adaptor related protein complex 1 subunit mu 2)
- ARHGEF3 (Rho guanine nucleotide exchange factor 3)
- ARID4B (AT-rich interaction domain 4B)
- ASRGL1 (asparaginase and isoaspartyl peptidase 1)
- ATP5MG (ATP synthase membrane subunit g)
- ATP6V0E1 (ATPase H+ transporting V0 subunit e1)
- AURKA (aurora kinase A)
- BECN1 (beclin 1)
- BTD (biotinidase)
- C2CD2 (C2 calcium dependent domain containing 2)
- CALU (calumenin)
- CD47 (CD47 molecule)
- CEBPB (CCAAT enhancer binding protein beta)
- CILP (cartilage intermediate layer protein)
- COL10A1 (collagen type X alpha 1 chain)
- COLGALT2 (collagen beta(1-O)galactosyltransferase 2)
- GAPDH (glyceraldehyde-3-phosphate dehydrogenase)
- GAR1 (GAR1 ribonucleoprotein)
- GMFB (glia maturation factor beta)
- GTF2E2 (general transcription factor IIE subunit 2)
- IFT74 (intraflagellar transport 74)
- IGHM (immunoglobulin heavy constant mu)
- INPP1 (inositol polyphosphate-1-phosphatase)
- LAMB4 (laminin subunit beta 4)
- LGALS8 (galectin 8)
- MAN2B1 (mannosidase alpha class 2B member 1)
- MAPKBP1 (mitogen-activated protein kinase binding protein 1)
- MYO1F (myosin IF)
- NALF2 (NALCN channel auxiliary factor 2)
- NPEPL1 (aminopeptidase like 1)
- OPRM1 (opioid receptor mu 1)
- PAN2 (poly(A) specific ribonuclease subunit PAN2)
- PKLR (pyruvate kinase L/R)
- PRKACA (protein kinase cAMP-activated catalytic subunit alpha)
- RADX (RPA1 related single stranded DNA binding protein, X-linked)
- REEP4 (receptor accessory protein 4)
- RPA1 (replication protein A1)
- RREB1 (ras responsive element binding protein 1)
- SLC26A1 (solute carrier family 26 member 1)
- SMAD3 (SMAD family member 3)
- SOX11 (SRY-box transcription factor 11)
- TMT1A (thiol methyltransferase 1A)
- TP53BP1 (tumor protein p53 binding protein 1)
- ZMIZ1 (zinc finger MIZ-type containing 1)
